Gene list: Almonertinib (mesylate)_HCT15
Species: Homo sapiens
Database: Harmonizome dataset Tahoe Therapeutics Tahoe 100M Perturbation Atlas
Description: Almonertinib (mesylate) perturbation in HCT15 cell line (Tahoe Therapeutics)
Set type: drug perturbation
Association: gene-drug perturbation associations by differential expression of gene following drug perturbation
Measurement: gene expression by RNA-seq

Increased expression (100):
P4HB, TPT1, NDRG1, MYH9, ENO1, PTMA, ANKRD11, RPL35A, RPL23, TBC1D22A, RPS8, ERO1A, RPL26, GANAB, HSP90B1, ERRFI1, RPL37A, HMGA1, RPS3, HSPA5, VEGFA, TMSB10, SRRM2, MT2A, RPL13A,
DDIT4, CALR, KRT8, WSB1, ZNF292, OBSCN, GOLGA2, ZNF511, POFUT4, RPL18, PPP1R15A, WDR45B, RPS19, NUP58, CTBP2, PRELID2, RPLP2, RPS29, HOOK2, MKI67, HMBOX1, RPS12, EIF2S2, RPL36, RAD51B,
TPM3, HNRNPA1, MBNL2, PLAUR, MYL6, EEF2, HPCAL1, RPL17-C18orf32, RPS21, RPS13, SHB, PLEC, RBCK1, PNISR, UBE2E1, SUPT5H, PFKFB4, PMM2, N4BP2L2, RAD23B, RPL5, PDXK, BRD4, SCFD1, RAB1A,
YEATS2, RPS11, GOLGA3, SMC4, SLC25A37, UBAP2L, HM13, LRRFIP1, GNAI3, CALU, EEF1G, ZCCHC7, FAM162A, HNRNPD, GIGYF2, RAB6A, BMS1, GOLGA4, SLC2A1, PGM3, RPL11, PABPC1, ESYT2, FHIP1A, TMEM59

Decreased expression (100):
HSP90AA1 GAPDH SCD PDIA3 YWHAZ EIF4G2 VCL FHIT APLP2 TPM4 NF1 GPHN ZSWIM6 FTL PRKDC FAF1 PATJ EIF2AK1 XPO1 AHNAK GBE1 EIF4G3 CALM1 KDM2A IMMP2L
CLTC LCOR NPM1 USP34 TOP2A TENM3 IPO7 RPLP0 VDAC1 ARIH1 PKM FAT1 RPL4 KLF12 JMJD1C SMG1 TBC1D5 CENPF TNPO1 ASH1L HSPD1 CALM2 TJP1 TAOK1 SKP1
WNK1 ACTR2 UBXN4 RPS2 ZFAND3 PHIP GOLM2 PERP SETX VPS13B PTGES3 PCM1 MACROD2 ZBTB20 SPIDR MATR3 CCT4 PRRC2B CEMIP2 INTS6 DSPP TASOR2 GMDS DIAPH2 PTBP3
RAB10 PPP2R2A ITGA2 BBX ZNF644 ANKRD17 MYO6 NIPBL PIK3C2A RYBP PCBP2 ITGB1 ZMYM2 DNAJB14 SLC12A2 ANKRD12 WAC IL6ST AFF4 PKP4 DENND4C PTK2 PAPOLA RPLP1 STT3B
